CRCGN015_MCF10A.TP53.M_24H:K24
Homo sapiens, Harmonizome dataset Carcinogenome Chemical Perturbation Carcinogenicity Signatures

tris(2-chloroethyl) phosphate 11.14 um perturbation at 24 h in MCF10A.TP53.M (Carcinogenome)

Set type: small molecule perturbation
Association: gene-small molecule perturbation associations by differential expression of gene following small molecule perturbation
Measurement: gene expression by L1000 assay

Increased expression (8):
MNAT1, ZMIZ1, GET1, LYRM1, NCK1, ATP6V1F, CREG1, HMOX1

Decreased expression (16):
- HSPA8 (heat shock protein family A (Hsp70) member 8)
- TXNDC9 (thioredoxin domain containing 9)
- UBE3C (ubiquitin protein ligase E3C)
- MSMO1 (methylsterol monooxygenase 1)
- RPS5 (ribosomal protein S5)
- NVL (nuclear VCP like)
- SOAT2 (sterol O-acyltransferase 2)
- BASP1 (brain abundant membrane attached signal protein 1)
- STXBP2 (syntaxin binding protein 2)
- PIH1D1 (PIH1 domain containing 1)
- PDCL3 (phosducin like 3)
- SCG5 (secretogranin V)
- CHST10 (carbohydrate sulfotransferase 10)
- MYLK (myosin light chain kinase)
- FCMR (Fc mu receptor)
- EIF2B3 (eukaryotic translation initiation factor 2B subunit gamma)
